# Cell-essential genes in EW-22

Organism: Homo sapiens
Source: BioGRID ORCS
Library: Human CRISPR Library v.1.1 (CRISPRn, knockout, Cas9)
Format: Pool, negative selection
Genes scored: 17995
Analysis: BAGEL
Hit criterion: Score.1 (Bayes Factor) > 0.0
Study: Behan FM (2019), PMID 30971826

Genes with a Scaled Bayesian Factor (BF) greater than 0 were identified as fitness genes (hits) for this cell line in this CRISPR screen. The modified BAGEL analysis computed gene-level BFs by the sgRNAs by averaging them instead of summing them. A 5% FDR threshold was used.

Hits (1467):
PPP4C, RPL26, PMPCB, RPL22, CIAO3, SRBD1, EIF3A, POLR1F, H2AC14, RHEB, ACTR10, COPS2, AP2M1, RPL27A, SNRNP27, SF3B6, NSF, UBA52, PLK1, CCNK, ERH, CDK1, UBE2M, RCC1, RACGAP1,
PPIL2, ANAPC10, IARS1, SRSF7, GAPDH, NEDD1, RPSA, EIF3F, RPL19, BCL2L1, HNRNPL, SRSF3, TUBG1, ATP6V1A, SF3A3, EIF3B, DTYMK, SMU1, PRPF40A, PSMC2, PFDN6, CDC7, SEM1, PSMA2, PCNA,
COPS8, LSM5, ESPL1, STAG1, RBMX, NCBP2, MED4, CPSF3, TMED10, YRDC, LSM7, SPOUT1, DDX56, ALDOA, YBX1, YARS1, XRCC6, WDR33, USP17L5, UBL5, UBE2I, TUBGCP4, TRAPPC1, THOC2, TBC1D3F,
SRSF2, SRP54, SPC24, SNRPG, SNRPF, SNRPE, SNRPD3, SNRPD1, SNRPA1, SF3B5, SF3B3, SF1, SARS1, RUVBL2, RTF2, RPS7, RPS4X, RPS3, RPS29, RPS28, RPS23, RPS20, RPS19, RPS18, RPS15A,
RPS15, RPS12, RPL6, RPL5, RPL37A, RPL36A, RPL34, RPL32, RPL31, RPL3, RPL24, RPL18A, RPL15, RPA3, RGPD6, RAN, PUF60, PSMB3, PSMA6, PRPF38A, PRPF31, PRPF19, PRELID1, PPWD1, POLR2L,
POLR2K, POLR2B, POLR2A, POLD1, PHF5A, PHB2, PCID2, ORC6, NUTF2, NPIPA5, SNU13, NEDD8, NAA50, MAD2L1, LSM3, LSM2, LRR1, LCE1E, KIF23, KIF11, HSPA9, HNRNPK, HMGCS1, H2BC7, GPX4,
CIAO2B, FAM86B1, EWSR1, EIF4A3, EIF1AX, EEF1A1, DTL, DHDDS, DARS1, CSE1L, COPB2, CKAP5, CHMP4B, CDC27, CDC20, CCT6A, BIRC5, BCL2L2-PABPN1, BANF1, AURKB, ATP6V0C, ATP2A2, ALG1L1P, ACTL6A, ABCE1,
USP39, RPL13, RPLP2, RAD51, ZBTB35, DNAJC9, RAD51C, KANSL2, TARDBP, SNW1, PAK1IP1, ADSL, TCP1, SPC25, MED11, OGT, COPS5, PCBP1, TRAPPC3, PSMA3, PSMD2, TONSL, RRM1, MAT2A, DAD1,
VPS25, ISCU, PSMC4, NARS1, NOP58, PSMA1, CENPM, POLR3B, YJU2, GPN2, XAB2, KARS1, CWC22, ARMC7, COPB1, GTPBP4, WDR77, POLR2C, PGAM4, UPF2, CENPW, PHB1, INTS9, PAFAH1B1, RBX1,
POLR3A, ARIH1, H2BC3, GGPS1, ECD, CTDP1, CHMP2A, DNM2, MCM7, SEC61A1, RPL12, PMF1, PRC1, SMC4, SRSF11, RSL24D1, RRN3, MFAP1, POLR2F, 729574, EFTUD2, DYNC1I2, TUBB, PRAMEF6, ARL2,
PSMB4, INCENP, RPL8, RPS24, MAD2L2, VCY, NUBP1, RPS11, MPHOSPH10, H2BC15, USPL1, SACM1L, EIF1, WEE1, RPS21, CCT3, RPS8, CDT1, TRMT112, PSMC3, RPL17, RPL36, ARFRP1, EIF5A, U2AF2,
PRMT1, RAD17, AARS1, NCBP1, TTC27, IGBP1, ATL2, FARSB, RPS16, ALYREF, DYNLRB1, GUK1, POLR2H, PRAMEF5, PSMB6, NUP155, PSMA7, ERCC3, TPR, FBXW11, TUBA1B, RPL30, RFC5, ATP6V1C1, WDHD1,
RPL23, FAU, CHEK1, PPP1R8, GTF3C1, SART3, GMPS, MAK16, PSMB5, RBBP6, NCAPD2, COPS6, RPLP1, SMG6, SUPT16H, MED6, KIN, TICRR, VARS1, DHX9, PGAM1, SMNDC1, TAF6, CDC16, LYRM4,
VPS28, SBDS, FLI1, NUP85, SSU72, HAUS1, NIFK, GTF2E2, ATP6V0D1, MIS12, ATR, SPDL1, DHX37, EIF3D, MED20, CCT8, USP5, RPL7, RPL7A, ALG2, UXT, POLR2D, SEC13, VCP, CRNKL1,
RPAP1, RPL11, LARS1, TERF1, PSMD3, DDX39B, PLRG1, CARS1, INTS11, BUB3, EXOSC6, U2SURP, RPA1, MYC, DDX21, PKMYT1, MEPCE, GTF2B, RNF168, CENPK, RBM17, MCM3AP, BCAS2, RPS5, SNAPC3,
SCFD1, NUF2, RPL10A, THOC5, SMC1A, FIP1L1, NCAPG, ZNHIT2, SNRNP200, TRAPPC8, QARS1, AQR, XRCC5, CDC42, HAUS4, EEF2, CFAP298, SLU7, PPP1R12A, GTF2A2, SRSF1, CDK4, MMS19, CDC23, CDC5L,
PRELID3B, TUBGCP3, TSG101, PSMB2, GOLGA6A, MCM2, UBE2N, WDR43, SRP19, MZT1, CCNH, TOP3A, PSMD12, MARCHF5, HAUS5, NUP160, SUPT6H, SOD1, LCE1A, TUBGCP2, NUP93, PNN, AAMP, SDE2, SNRNP70,
HNRNPU, NIP7, CENPN, CDK9, TIMM9, PSMD6, TUT1, DHX15, WDR1, ARL1, METTL16, PRPF38B, PKM, DDB1, LSM4, SMC5, CPSF2, GNL3, IGF1R, TSR2, NAPA, NAA38, GINS1, EAPP, RIOK1,
DUT, CHAF1B, SPCS3, INTS4, SNRPD2, RRM2, TANGO6, CENPE, LTO1, EPRS1, NUS1, EXOSC2, RFC4, RHOQ, DDX47, CIAO1, RFC3, NUP88, EIF4A1, NOP16, ABCB7, PPP1R10, TOP2A, NUP133, RNF20,
THOC3, CLP1, EFL1, EXOSC3, EIF2B2, U2AF1, SNAPC4, SNRNP25, ANAPC1, PHAX, CSTF3, VIRMA, EXOSC4, SAP30BP, CTCF, EIF2B4, MARS1, NRDE2, CENPC, FURIN, BRIX1, VCX2, MCM5, ICE1, KAT8,
WDR75, TUBGCP6, LUC7L3, AFG2B, MCM6, SF3B2, KPNA4, DDX59, LCE1F, POLR2G, DDX19A, MED28, HNRNPH1, DDX54, NUP50, PSMD14, POLR2E, RSL1D1, CDC45, FARSA, MED31, RBM25, SAE1, SUPT5H, UROD,
RAB1A, PMF1-BGLAP, CDC123, MCL1, TRAPPC13, EIF3I, ELOB, FBXO5, WARS1, RTEL1, BMS1, NUDT21, MDN1, MED22, CCNA2, SEC61G, MTREX, SMC3, RANGAP1, TRNT1, COPA, SKP1, SON, VRK1, TXNL4A,
RPS9, CCT2, ATP6V1B2, NAT10, POMP, RRP12, RUVBL1, PSMC6, CTNNBL1, MT1E, GGTLC2, PLGLB2, RPL14, PMPCA, PPP1R7, DBR1, CDK11A, UTP20, XRCC3, EIF4G2, TRAPPC11, URI1, KRTAP9-4, MED17, SMC6,
MED27, SYS1, FECH, RBBP5, UBE2D3, AMY1B, RPF2, CCT7, CLNS1A, SF3A1, UFD1, WDR70, RABGGTB, PAICS, SNRPB, PRAMEF11, TFIP11, ANAPC4, TARS1, RPL21, RPL18, DDX10, NMD3, DONSON, POTEM,
EXOSC8, DDX18, RPP38, RPS13, NDOR1, YY1, DDX41, BYSL, KIF4A, NCAPH, BPTF, RPA2, RAD1, TRAPPC2, ARGLU1, PSMD11, MED14, RINT1, RABGGTA, BRF2, ATP6V1G1, RACK1, JMJD6, SNAPC2, TPT1,
TFRC, GPS1, INTS1, POP5, EXOSC7, GTF2E1, ANKLE2, GARS1, COG3, DMAP1, DYNC1H1, NRF1, NUDT4, POLA2, DYNLL1, GTF3C2, SSX4, UPF1, RPL27, EIF6, PRPF8, EIF3J, ZNG1C, GINS2, ACTR2,
HAUS3, STX18, COPZ1, THOC7, TOP1, PWP2, FAM32A, H2BC9, RPL4, CINP, IPO13, MCM10, MVK, TLK2, ATP6V1E1, WDR82, SS18L2, SAP18, CACTIN, HCFC1, PGD, POP4, SNAPC5, YAE1, ATMIN,
MASTL, CCT4, RAD21, CHERP, WBP11, DHFR, EIF2B5, KPNB1, SEH1L, USP10, DPH3, TXN, RPL13A, CHAF1A, SMARCB1, YKT6, RPL7L1, DDX49, PDCD7, ISY1, PPP1CB, TINF2, SLC35B1, CUL3, SYMPK,
ELL, PRIM1, NOP56, H2BC4, RFC2, ECT2, PAM16, ETF1, BUD31, SNF8, CDCA8, NUDC, MED30, WDR3, CNOT3, DPY30, SRRT, CHMP6, POLD2, HEATR1, PSMD13, SMC2, PSMG4, IFITM3, ZPR1,
RRP9, UTP15, BANP, RBM10, CMPK1, SAR1A, TOPBP1, TRAPPC2L, GBF1, EMC7, DHX16, EIF3M, MMS22L, MTOR, RARS1, ATP6V1H, PFDN2, POLR2I, NPLOC4, INTS8, H2AC17, CDC26, CDC73, PRPF4, DCTN6,
ATP6V1D, GMPPB, NSA2, SRPRA, DNAJC17, ELP4, WTAP, EIF2S3, ATRIP, NPAT, UTP18, CUL2, NSL1, HNRNPC, FNBP4, PPAT, TBCD, SETD1A, DCTN5, INTS7, RIC1, DHFR2, GTF3A, ALG11, INTS2,
LSM11, KRTAP5-6, DSCR4, UBA2, CCNB1, TTI1, SNRNP35, CDC37, RRP7A, GET3, SF3A2, GABPA, SPCS2, PSMD1, COPS4, DHX36, GTF2A1, RAMAC, CIAPIN1, MAGOH, GTF2F2, WDR12, SLC7A6OS, CRCT1, ACTR6,
UBTF, PPP2R1A, WDR25, H3-4, AP1S2, PSMC1, LIN52, POLD3, FKBP1A, PDCD6IP, CHMP7, USP7, TIMM10, BUD23, POTEG, FDX2, EXOSC9, ERCC2, DDX5, NAA20, TBCA, HJURP, KNL1, CHMP3, MVD,
RAD9A, TRIM49D1, H2AC6, INTS12, AP2S1, RPE, TPX2, PSMB1, H2BC12, NAPG, RPL35, POTEI, EXOC8, MCTS1, DHX8, ATP1A1, TUBA1C, THAP1, CPSF6, ATP6AP2, UBAP1, RPS6, RPS2, CTR9, RNPC3,
TAF10, TIMELESS, ELP3, SF3B4, ARCN1, DKC1, NAA30, HARS1, RBMXL1, PPP1R11, SSRP1, COPE, DDX20, RPLP0, SNAPC1, PSMB7, PFN1, NAMPT, NOL11, SDAD1, MCRS1, TXNL4B, TRRAP, SMG7, NUP35,
PPAN, POLE, NUP205, ELOC, UBE2V1, ZC3H13, NOL6, CEP192, GTF3C5, EP400, SDHC, CDK12, RBBP4, FAR2, ING3, KIF20A, BCCIP, NAA15, UQCRH, TRAPPC5, PCBP2, RNMT, GRPEL1, GPN1, RBM14,
MAX, GTF3C4, SF3B1, SGO1, PISD, NKAP, SYF2, ORC1, TUBGCP5, RABL2A, UBB, NMT1, KRT86, FCF1, RGPD2, MT1B, DHX38, H2AJ, ZNF407, PSMG3, RBM42, ZBTB11, CCDC174, STN1, POLR3K,
DDX11, PSMA5, ADSS2, UTP6, DCTN3, UTP4, PREB, BCLAF1, BRF1, OSGEP, LSG1, RAE1, EIF5, SAFB, POLR1C, TTC1, CCT5, CTDNEP1, NAA10, PPIL1, IK, NOL10, KAT2A, DUXA, MCM3,
NOLC1, MBTPS1, TRAIP, SUGP1, IMP4, RPS14, RPL23A, ACTR1A, RNGTT, TNPO3, PTTG1, TPI1, GOSR2, MTBP, PES1, RPP21, KANSL3, HAUS8, DNMT1, RPL35A, RCL1, RNF103-CHMP3, NUP214, SLC39A7, NOP14,
SPRTN, COG8, WDR5, ELP5, SSX2, RTF1, DGCR8, RBM8A, TAF7, DDOST, NUP98, KCMF1, SBNO1, H2AC12, GINS4, EIF2S1, SENP6, SRCAP, MED7, HAUS6, CIT, XAGE3, NHP2, AKIRIN2, DDX23,
BRD2, LCE5A, GPN3, H2BC13, ATP2C1, PRP4K, RIOK2, XRN1, ZCCHC9, FBL, EIF3CL, RPAIN, SOD2, DNAJC19, CIRSR, PABPN1, KIF14, ESS2, WDR46, SKA3, EIF3H, TYMS, REV3L, PAPOLA, CXXC1,
SFPQ, XRCC2, KRTAP5-8, SLC9B1, TTK, ATP5MG, PPP1R2, EXOC5, LIN54, HSBP1, NVL, SKA2, POP1, EEF1B2, SFSWAP, PLK4, CENPL, TMA7, HTATSF1, PDCD11, MED9, SUDS3, EXOC1, IDI1, KRTAP21-1,
DDX46, SKA1, LONP1, FTH1, PAF1, RRS1, UTP25, NOL8, SCGB1C1, SNRNP40, WDR36, PPP1CA, CLSPN, RRP15, PDPK1, NOC4L, TOMM40, HAUS7, HINFP, PCF11, SEC16A, DSN1, NUP54, YWHAZ, TACC3,
WDR7, SMARCE1, RPTOR, TAF1B, NOL12, PRMT5, MYBL2, TTI2, RAB1B, ZNF335, SUGT1, GABPB1, SRRM1, TBL3, PPP1R14B, RNPS1, EIF3C, SRPRB, ARID4B, COIL, GTF2H1, KRTAP10-4, COG1, POLA1, PSMA4,
NUFIP1, NUMA1, INTS5, NUBP2, ANAPC5, BARD1, HAUS2, CSNK1A1, CPSF1, RBM39, BNIP1, PI4KB, VDAC1, TOMM22, AKR1B15, NOPCHAP1, VCF2, ZC3H8, SMCHD1, ANAPC11, MST1, RPN2, PRPF18, ISG20L2, MBTD1,
KRTAP4-11, TRIAP1, GTF2F1, RBBP8, DDX24, EIF2B3, SHLD2, HMGA1, UBE2L3, TXNRD1, CWF19L2, ABCF1, ZWINT, THOC1, GLRX3, H2BC11, CCDC86, THG1L, H2AZ1, PHGR1, WAC, UBE2C, CD3D, SMS, SKIC8,
NUCLEOLIN, TMX2, RBM22, NSMCE4A, OTOP1, SRFBP1, RPAP3, USP36, PPRC1, COX17, GNG5, OPA1, ARHGEF35, AHCTF1, LSM6, EIF3G, NGDN, AK6, ATP6V0B, LARP7, LTV1, EXOSC5, RNF8, TRIM37, EEF1G,
CDK7, RMP64, TAF5, SPDYE1, RBM19, SRP72, TUBG2, BCL11B, EIF3K, RPP14, SRP68, KRTAP19-6, ILF2, LDHA, HYOU1, RASA4, UBE2H, TP53RK, GEMIN5, TIMM13, SRSF10, PRPF6, CTU2, ZNF207, ZRANB2,
RNF113A, CORT, NOB1, GTF2IRD2B, VCX, COX20, TAF1, KIF18A, YTHDC1, ANAPC2, EIF4B, OGDH, LAS1L, FDPS, ABRAXAS1, PYROXD1, EIF2S2, PDRG1, ZNF830, NDC80, CROCC, BNIP3, USP8, BET1, H2BC6,
UBE2NL, AFG2A, PPIL4, THAP5, POLR1A, OTUD5, GPKOW, SVBP, CCNL1, POM121C, POLR3F, NIPBL, POTEJ, RPS27A, PRR13, ATP13A1, IRS2, DDX3X, PPP1R15B, DNAJC8, DAP, ATP6AP1, TAX1BP3, ISY1-RAB43, INTS3,
SSX3, EIF4E, RPS10, NOM1, NUP43, CCDC59, ABHD17A, CHCHD3, FSAF1, RGS13, ZNG1A, RPL38, POLE2, GOLGA6B, NOC2L, AFG3L2, MRPL34, RAB10, UBA1, CTC1, FPGS, ORC4, FNTA, YJU2B, KIFBP,
ARMC10, NUP58, AK4, EIF5B, ZNF492, TAF12, BUB1B, LIN9, BOP1, TMEM183A, YEATS4, PPP4R2, FXN, TRMT11, RBMX2, BOLA3, HMGCR, ATP6V1F, TAF2, RAP1B, FRG2C, EGR2, DDX51, EXOC3, DEXI,
KDM2A, NXF2, CAND1, ELP1, HEPN1, H2BC8, C6orf89, PPIE, DEFB103B, SSX5, GFER, BORA, CDC6, HDAC3, HUS1, HSPA5, PHF10, GET4, TCERG1, FANCI, DSCC1, TMA16, HMGB3, RPL36AL, MAU2,
NSMCE3, PARL, OSTC, MCM4, GGTLC1, TVP23C-CDRT4, AMD1, GTF3C3, RSRC2, HSPE1, UBR5, MRPS21, KDM8, URM1, H3C14, VPS54, KRR1, PSMD4, MAP1LC3B, SUZ12, BTBD7, BUB1, SSB, UNC50, AURKA,
LCE2C, ZNF285, ARPP19, PGGT1B, TTF1, NAA25, DDX27, PNISR, UTP23, RFK, POLR1B, KRTAP12-4, RPS19BP1, RANBP1, COX19, SNX19, XRN2, KRT8, NDUFB3, MIS18BP1, ABT1, EDC4, EXOC7, POP7, ATP1B3,
ARPC3, GINS3, AKTIP, SNRPC, MED29, WDR26, GNL3L, EIF5AL1, ORC5, RBM48, SLC25A5, TRMT5, SAMM50, ARPC1A, KRTAP19-7, KAT5, FBLIM1, HUWE1, CSNK2B, BRD4, SLC25A38, EBNA1BP2, NUP62, ILF3, MLST8,
RPN1, TRA2B, METTL14, IREB2, SAP130, UTP11, IMP3, RPP30, KRTAP9-6, SMARCA4, SLBP, CENPA, UBA3, ERVW-1, LAMTOR3, MED10, ATRX, ATXN10, AK3, AATF, NLE1, DIS3, MED26, DHPS, TTF2,
EIF3E, PRPF3, SUMO2, NUP107, CEP55, MED21, RFT1, TSLIG1, ELAC2, PPP2R3C, RPL37, EIF3L, DCTN2, SSBP3, CRIPTO, INO80, CSTF1, NHLRC2, RBSN, PRR5-ARHGAP8, VPS53, KDM1A, NFS1, RLIM, SLC38A2,
OSBP, GTF2H4, RFC1, PIM2, NUDT16L1, ATP5PD, RANBP9, GNL2, BACC1, ORC3, GABARAP, KRTAP5-1, RANBP2, DRD5, BRD7, HEXIM1, TIPIN

Cells: EW-22 (Cancer Cell Line)
Setup: Timecourse, 14 Days
Phenotype: cell proliferation
